Organism: Homo sapiens
Source: Harmonizome dataset Tahoe Therapeutics Tahoe 100M Perturbation Atlas
Set type: drug perturbation
Association: gene-drug perturbation associations by differential expression of gene following drug perturbation
Measurement: gene expression by RNA-seq

Increased expression (100):
ACTG1, FN1, NDRG1, PABPC1, POTEF, HSP90AA1, FTL, ERO1A, ARRDC3, LOC112694756, HSP90AB1, HSP90B1, IGFBP3, FTH1, HSPA8, EEF2, ATP1B1, TMBIM6, BRD2, VEGFA, EIF1, BHLHE40, RPS3, ANXA2, TOP2A,
APLP2, HLA-C, LAMB3, RACK1, PRRC2C, HMGA1, GPRC5A, SLC38A1, CALM1, MXD1, SACK1A, GBE1, KTN1, RPS8, HNRNPA1, SF3B1, SRRM2, ITGB1, PLOD2, BNIP3L, SLC2A3, CENPF, ABTB2, FHIP1A, NFKBIA,
DSTN, HILPDA, LDHB, LMNA, HIVEP2, TM4SF1, RBM25, ELF3, S100A6, HNRNPH1, DUSP5, CLDN4, G2E3, ZFP36L1, CAPN2, LOXL2, DDIT4, DOCK5, SLC25A5, TPM4, CALR, ARL6IP1, INTS6, ADM, PSMA7,
TPM3, SCD, AREG, VDAC1, SERPINB1, AHDC1, ACBD3, GALNT2, HNRNPDL, DIAPH1, PLEC, KPNB1, EIF4H, NTN4, LOC102724023, HLA-A, MLEC, SGMS2, HDGF, TAPBP, RPL7, DSCAM, SET, TPR, CLINT1

Decreased expression (100):
- LPP (LIM domain containing preferred translocation partner in lipoma)
- YWHAZ (tyrosine 3-monooxygenase/tryptophan 5-monooxygenase activation protein zeta)
- AHNAK (AHNAK nucleoprotein)
- PARP14 (poly(ADP-ribose) polymerase family member 14)
- HSPA5 (heat shock protein family A (Hsp70) member 5)
- FBXO32 (F-box protein 32)
- GRB10 (growth factor receptor bound protein 10)
- LIMCH1 (LIM and calponin homology domains 1)
- STAT1 (signal transducer and activator of transcription 1)
- TMSB10 (thymosin beta 10)
- CTNND1 (catenin delta 1)
- FNDC3B (fibronectin type III domain containing 3B)
- MAML2 (mastermind like transcriptional coactivator 2)
- SPATS2L (spermatogenesis associated serine rich 2 like)
- TMSB4X (thymosin beta 4 X-linked)
- RAI14 (retinoic acid induced 14)
- OGA (O-GlcNAcase)
- ZBTB20 (zinc finger and BTB domain containing 20)
- AP3B1 (adaptor related protein complex 3 subunit beta 1)
- LAMC2 (laminin subunit gamma 2)
- TRIO (trio Rho guanine nucleotide exchange factor)
- IFIT3 (interferon induced protein with tetratricopeptide repeats 3)
- KRT8 (keratin 8)
- FAM3C (FAM3 metabolism regulating signaling molecule C)
- ASPH (aspartate beta-hydroxylase)
- H1-0 (H1.0 linker histone)
- RIGI (RNA sensor RIG-I)
- FUT8 (fucosyltransferase 8)
- KCNQ5 (potassium voltage-gated channel subfamily Q member 5)
- ABCA1 (ATP binding cassette subfamily A member 1)
- NAV2 (neuron navigator 2)
- SAMD4A (sterile alpha motif domain containing 4A)
- TEAD1 (TEA domain transcription factor 1)
- OAS3 (2'-5'-oligoadenylate synthetase 3)
- IFI16 (interferon gamma inducible protein 16)
- RICTOR (RPTOR independent companion of MTOR complex 2)
- CYRIB (CYFIP related Rac1 interactor B)
- DDX60L (DExD/H-box 60 like)
- MAP1B (microtubule associated protein 1B)
- PICALM (phosphatidylinositol binding clathrin assembly protein)
- ZNF217 (zinc finger protein 217)
- MYH9 (myosin heavy chain 9)
- SMURF2 (SMAD specific E3 ubiquitin protein ligase 2)
- ZNF292 (zinc finger protein 292)
- HIF1A (hypoxia inducible factor 1 subunit alpha)
- RBM39 (RNA binding motif protein 39)
- HNRNPU (heterogeneous nuclear ribonucleoprotein U)
- CD2AP (CD2 associated protein)
- SEC24D (SEC24 homolog D, COPII component)
- MACF1 (microtubule actin crosslinking factor 1)
- IFIT2 (interferon induced protein with tetratricopeptide repeats 2)
- FLNB (filamin B)
- WSB1 (WD repeat and SOCS box containing 1)
- RRBP1 (ribosome binding protein 1)
- ERRFI1 (ERBB receptor feedback inhibitor 1)
- FBXO34 (F-box protein 34)
- TANC2 (tetratricopeptide repeat, ankyrin repeat and coiled-coil containing 2)
- CAB39 (calcium binding protein 39)
- UBE2E2 (ubiquitin conjugating enzyme E2 E2)
- RAD51B (RAD51 paralog B)
- EXOC4 (exocyst complex component 4)
- UBE2H (ubiquitin conjugating enzyme E2 H)
- FHIT (fragile histidine triad diadenosine triphosphatase)
- ETV6 (ETS variant transcription factor 6)
- RBMS3 (RNA binding motif single stranded interacting protein 3)
- SYT1 (synaptotagmin 1)
- FRMD5 (FERM domain containing 5)
- MBOAT2 (membrane bound glycerophospholipid O-acyltransferase 2)
- PATJ (PATJ crumbs cell polarity complex component)
- PDLIM5 (PDZ and LIM domain 5)
- RAB11FIP1 (RAB11 family interacting protein 1)
- ARHGEF3 (Rho guanine nucleotide exchange factor 3)
- MAP4 (microtubule associated protein 4)
- IFIH1 (interferon induced with helicase C domain 1)
- CUX1 (cut like homeobox 1)
- VEZT (vezatin, adherens junctions transmembrane protein)
- MSI2 (musashi RNA binding protein 2)
- MAP3K13 (mitogen-activated protein kinase kinase kinase 13)
- OAS2 (2'-5'-oligoadenylate synthetase 2)
- SP100 (SP100 nuclear body protein)
- ARHGAP20 (Rho GTPase activating protein 20)
- NT5C2 (5'-nucleotidase, cytosolic II)
- PGBD5 (piggyBac transposable element derived 5)
- SLMAP (sarcolemma associated protein)
- ARHGAP29 (Rho GTPase activating protein 29)
- MCU (mitochondrial calcium uniporter)
- SIPA1L1 (signal induced proliferation associated 1 like 1)
- JARID2 (jumonji and AT-rich interaction domain containing 2)
- VPS13B (vacuolar protein sorting 13 homolog B)
- MDM2 (MDM2 proto-oncogene)
- SLCO3A1 (solute carrier organic anion transporter family member 3A1)
- SBF2 (SET binding factor 2)
- SLC20A2 (solute carrier family 20 member 2)
- ZC3HAV1 (zinc finger CCCH-type containing, antiviral 1)
- SAMD12 (sterile alpha motif domain containing 12)
- CTNNB1 (catenin beta 1)
- PRELID2 (PRELI domain containing 2)
- ITGA2 (integrin subunit alpha 2)
- CCSER1 (coiled-coil serine rich protein 1)
- TBL1XR1 (TBL1X/Y related 1)

Gene list: Elagolix sodium_NCI-H2347
Elagolix sodium perturbation in NCI-H2347 cell line (Tahoe Therapeutics)
